TMEM216
Homo sapiens, CM4AI KOLF21J CRISPRi Gene Perturbation Atlas, Harmonizome

Up-regulated genes (191):
ACTL10 ACVRL1 ADAMTSL5 ADIRF AKR1B10 ANKRD2 ANXA11 ATOH1 ATP5ME BCO1 BLOC1S3 BMPR1B BPIFB4 C11orf16 C1orf141 C1orf162 C1QTNF9 C6orf132 C7orf33 CABP7 CALD1 CALML5 CCDC185 CCNI2 CD22
CEACAM8 CH25H CHD1L CHRNA5 CLEC14A CLEC4D CLEC5A CLEC9A CLIC3 CNNM3 COG1 COL20A1 CRYGA CSAG2 CSAG3 CSF1R CSNK1A1L CTAGE15 CX3CL1 CYP1A1 CYREN DALRD3 DHRS13 DMRTC1B DNAH6
DNAJA3 DTL EBLN1 EFCC1 F2 F2RL3 FAM25G FETUB FGF21 GARIN1A GARS1 GATA1 GCC2 GHRH GNRH2 GOLGA8O GZMM H1-6 HAMP HCFC2 HEXIM2 HNF1A HRG ICAM2 ICMT
IFNE INCA1 IP6K3 ISM2 ITGA8 ITIH6 ITLN1 KCNG1 KCNMB1 KIF26A KLHL30 KLK11 KLK14 KLK2 LANCL2 LBHD1 LDHC LGALS7B LOC124901449 LOC124902436 LOC124903317 LPAR5 LRCOL1 LRRC8C MAGEA6
ME2 MORC1 MPC1L MS4A12 MTFP1 MUCL3 NFILZ NMBR NOX3 NTRK1 NUPR1 NXPE4 OR10A2 OR13G1 OR51I2 OR51M1 OR52N4 OR52P1 P2RX1 PAPLN PCDHB8 PCDHGA2 PECAM1 PERM1 PHF12
PHOSPHO2 PKIB PLA2G7 PLAAT4 PLCH2 PNPLA1 PNPT1 POU3F3 PPP1R27 PRG4 PRH2 PRND PSKH2 PSMA8 PTGS1 PTP4A1 PTPN2 RAB44 RD3 RGSL1 RSAD2 RTL4 RXFP2 SCN3A SCNN1G
SEH1L SERGEF SGPP2 SHROOM1 SIGLEC15 SLC11A1 SLC32A1 SMIM20 SOWAHB SPAM1 SPANXN4 SPATA25 SPATA46 SPI1 TAB3 TAS2R40 TBC1D3L TBPL2 TBXT TCF23 TEX13C TMPRSS11F TMPRSS12 TMPRSS7 TNFRSF9
TPPP3 TRIM10 TRIML1 TRPM5 TSPAN8 TTR UGT2B15 USP26 USP50 VCX2 VWA7 WNT7A YPEL4 ZDHHC3 ZNF705D ZNF713
